Organism: Homo sapiens
Source: Enrichr library RNA-Seq Disease Gene and Drug Signatures from GEO
Set type: genes differentially expressed between conditions of a GEO RNA-seq study
Resource: http://www.ncbi.nlm.nih.gov/geo/

Up-regulated or higher (497):
ABCA2, ABHD4, ABTB1, AC240274, ACAD11, ACO2, ADD3, AFF3, AGRN, AHCYL2, AHNAK, AHSA2P, AIF1L, AK3, AKAP11, ALCAM, ALDH2, AMDHD2, AMOTL2, ANK3, ANKRD28, ANXA2, AP000769, AP2B1, AP5Z1,
APOE, APPBP2, ARHGAP24, ARHGAP31, ARHGEF10L, ARHGEF3, ARL6IP5, ARMC9, ARMCX3, ASAH1, ASPA, ATF3, ATG14, ATOSA, ATP1B1, ATP2C1, ATP6AP1, ATP6AP2, ATP6V1A, ATRX, B2M, BCAN, BCL2L1, BCL2L11, BEST1,
BHLHE41, BMF, BMP1, BMPR2, C19orf12, C1orf198, C21orf91, CA8, CABLES1, CALCOCO1, CAPN3, CARMIL1, CAV1, CAV2, CCNL2, CD44, CD59, CD99L2, CDC42EP4, CDK5RAP3, CDKN1B, CELF2, CELSR2, CERS4, CERT1,
CHD2, CHD3, CHD6, CHURC1, CIC, CIRBP, CITED1, CITED2, CLCN3, CLCN7, CLIC4, CLIP1, CLK1, CLU, CNDP2, CNP, CNPPD1, CNTNAP1, COL16A1, COL24A1, COL27A1, COL5A2, COL9A3, CORO2B, CPEB2,
CPQ, CRYAB, CRYL1, CTNS, CTSA, CTSD, CTSF, CTSK, CYP27A1, CYP2U1, DDR1, DDX17, DIP2B, DIP2C, DIPK1C, DKK3, DLG1, DMD, DMXL1, DMXL2, DNAAF9, DNAJB2, DOCK7, DPYSL2, DRAM2,
DST, DSTYK, DUSP22, DUSP3, EDNRB, EEIG1, EFHC1, EIF4A2, ELF1, ENGASE, EPB41, EPS15, EPS8, ERBB3, ERMP1, ETNK2, ETS1, EXOC7, FAHD2B, FAHD2CP, FAM124A, FAM178B, FAM53B, FBXL7, FBXO32,
FBXO44, FEM1B, FIG4, FLCN, FLOT1, FLRT3, FLYWCH1, FMNL2, FOSL2, FOXO3, FRG2DP, FRMD4B, FRMD5, FRMD6, FSTL1, FTH1, FTL, FYCO1, GAA, GAB1, GABARAP, GALNT3, GCLC, GDF11, GJA3,
GJB2, GLMP, GLUL, GNB4, GNPDA1, GNPTAB, GOLGA8A, GOLGA8B, GOLGB1, GPAT4, GPM6B, GPNMB, GPR158, GPR180, GREB1, GRN, GSTK1, GSTM2, GTF2F2, GULP1, H2AC6, H2BC21, HADHB, HBP1, HDAC5,
HELZ2, HEXA, HLA-A, HLA-E, HMGCL, HMOX1, HOMER3, HPS4, HSD17B4, HSF4, HSPB1, IGSF11, IGSF3, IL17D, IPO13, IRF4, IRS2, ITM2B, ITM2C, JUN, KANK2, KAT2B, KCNJ13, KCTD12, KDM4A,
KIAA0930, KIDINS220, KIF13A, KIFC2, KIT, KLF13, KLHL24, KLHL7, L1CAM, LAMA5, LAMB2, LAPTM4A, LCTL, LDB1, LGI3, LONRF1, LPGAT1, LRCH3, LRIG1, LRP1, LSAMP, LUC7L3, LYST, MAF, MAN2A2,
MAN2B2, MAPT, MARCKS, MATN2, MAVS, MBP, MCC, MEGF8, MET, MFSD6, MICAL1, MIMS2, MLANA, MLPH, MMP2, MOB3B, MPDZ, MR1, MT-CO1, MT-CO2, MT-CYB, MT-ND1, MT-ND4, MT-ND4L, MT-ND5,
MT-ND6, MTHFR, MTMR10, MTRNR2L1, MTRNR2L10, MTRNR2L11, MTRNR2L12, MTRNR2L4, MTRNR2L6, MTRNR2L8, MTURN, MTUS1, MXD4, MXI1, MYO1D, MYO5A, MYRF, N4BP2L2, NAGLU, NAV2, NBPF14, NDRG2, NECAP2, NEK9, NEO1,
NHLRC3, NIBAN1, NOTCH2, NPC2, NR3C1, NRBP2, NREP, NUPR1, OCA2, OGA, OGT, OPTN, OS9, OSBPL1A, P2RX7, PAQR8, PAX3, PBXIP1, PCBP4, PDZRN3, PEAK1, PEBP1, PEPD, PFKFB2, PFN2,
PHACTR1, PHLPP1, PIGT, PIK3C2B, PIK3R3, PINK1, PIR, PKD2, PLD3, PLEKHG3, PLP1, PLXNB1, PLXNB3, PLXNC1, PLXND1, PMEL, PMP22, PNISR, PNMA1, PNRC1, PRAME, PREPL, PRKCA, PRKCE, PROS1,
PSAP, PSAT1, PTEN, PTPRA, PTPRM, PTTG1IP, QKI, RAB27A, RAB7A, RBM39, RBM5, RCBTB1, RETREG2, RHOBTB1, RHOBTB3, RHOQ, RNF144A, RNF146, RNF19B, RP11-777B9, RRAGC, RSRP1, RUBCN, RUNX1, SAT1,
SAT2, SCP2, SCPEP1, SEC14L1, SEC14L5, SECISBP2L, SEL1L3, SELENOW, SEMA3C, SEMA6A, SERINC1, SERINC5, SERPINF1, SESN3, SETDB2, SF3B1, SGCD, SGSM2, SH3BGRL, SH3D19, SHC4, SHTN1, SIPA1L2, SIRT2, SLC23A2,
SLC35E2B, SLC6A8, SLC71A2, SLC7A8, SLFN5, SMAD6, SMPD2, SNN, SNRNP70, SNRPN, SOCS6, SOD2, SORT1, SOX10, SOX4, SPTAN1, SPTBN1, ST6GALNAC2, STAT2, STK32A, STON1, STX16, STX3, STX7, STXBP5,
SYNM, SYNRG, SYT11, SYT14, TAB3, TANGO2, TAX1BP3, TBC1D5, TBX2, TECPR2, TFAP2A, TGFBR2, THRA, TIMP2, TJP1, TM7SF3, TMCC1, TMCC2, TMEM117, TMEM59, TMEM94, TMOD2, TNS3, TOP2B, TP53INP2,
TPP1, TRAK1, TRIB2, TRIM2, TRIM63, TRO, TRPM1, TRPM7, TSC22D1, TSPAN10, TSPAN3, TSPYL4, TTC14, TTC3, TTYH2, TUBA1A, TXLNGY, TXNIP, TYR, TYRP1, UAP1L1, UBE2H, UBL3, UHRF2, USP47,
UTRN, VAMP2, VANGL2, VEPH1, VPS13C, VPS35, VPS39, VPS41, VPS8, WASL, WBP1, WDFY1, WDR81, YPEL5, ZBTB24, ZBTB4, ZEB2, ZFAND5, ZFYVE16, ZKSCAN1, ZMYM2, ZNF280A

Down-regulated or lower (498):
AC010970, ACLY, ACOT7, ACSL3, ACTB, ACTG1, ACTN1, ACTN4, ACTR3, ADAM10, ADGRG1, AHCY, AHR, AKAP12, ALDH1A3, ALDOA, AMD1, ANKH, ANKS1A, ANLN, ANXA5, APMAP, APP, ARF1, ARHGDIA,
ARHGEF2, ARL6IP1, ARPC1B, ATP13A3, ATP1A1, ATP1B3, ATP5F1A, ATP5F1B, BACE2, BUB1B, BZW1, C1QBP, CALM2, CALR, CALU, CANX, CAP1, CBX3, CCND1, CCT3, CCT4, CCT5, CCT6A, CCT7, CCT8,
CD109, CD276, CD63, CD74, CD81, CDC25B, CDC42EP3, CDC50A, CDKN2B, CEMIP, CEMIP2, CENPF, CFL1, CHCHD2, CHST11, CKAP2, CLIC1, CLTC, CNBP, COL15A1, COL4A1, COL4A2, COLGALT1, COPA, COPG1,
COTL1, CRTAP, CSDE1, CSE1L, CSPG4, CSRP1, CTNNA1, CTNNB1, CTSL, CXCL8, CYCS, DAAM2, DAG1, DCBLD2, DDIT4, DDX21, DEK, DHCR24, DNAJB11, DPY19L1, DSTN, DUSP4, DUSP6, EDEM1, EEF1A1,
EEF1G, EEF2, EIF1, EIF3A, EIF3B, EIF4A1, EIF4G1, EIF4G2, EIF4H, EIF5A, EMC1, EMILIN1, ENO1, ETV4, ETV5, FAM20C, FAM3C, FANCI, FASN, FDPS, FLNA, FN1, FURIN, FUS, FXYD5,
G3BP1, G3BP2, G6PD, GALNT2, GANAB, GAPDH, GARS1, GDF15, GLO1, GLS, GNB1, GNG12, GPI, H2AZ1, H2AZ2, H3-3B, HDGF, HDLBP, HEG1, HEXB, HIF1A, HK1, HM13, HMCN1, HMGA1,
HMGB1, HMGCR, HMGCS1, HMGN2, HNRNPA1, HNRNPA2B1, HNRNPA3, HNRNPC, HNRNPH1, HNRNPK, HNRNPM, HNRNPU, HSP90AA1, HSP90AB1, HSP90B1, HSPA5, HSPA8, HSPA9, HSPD1, HSPH1, HYOU1, ICAM1, IER3, IFNGR2, IGF2R,
IGFBP3, IL1RAP, IL6ST, ILF2, INPP5F, INSIG1, IPO7, IRAK1, ITGA3, ITGA4, ITGA5, ITGA6, ITGB1, ITGB3, ITGB5, ITGB8, ITIH5, ITPR3, KDELR2, KIF23, KIRREL1, KLF9, KPNA2, KPNB1, LAMA4,
LAMC1, LDHA, LDHB, LGALS3, LGALS3BP, LIF, LMAN1, LMNA, LOXL3, LOXL4, LRATD2, LRP8, LRRC59, LY6E, MAFF, MAGED2, MAP1B, MARCKSL1, MCAM, MCL1, MCM2, MCM3, MCM7, MELTF, MEX3C,
MFSD12, MGAT5, MIF, MIMS1, MKI67, MLEC, MMP1, MMP14, MORF4L1, MORF4L2, MRPL3, MSN, MT-ATP6, MT-ATP8, MT-CO3, MT-ND2, MT-ND3, MT2A, MTPN, MYH10, MYL12B, NAP1L1, NBL1, NCAPD2, NCOR2,
NDRG1, NDUFV2, NES, NFATC2, NFE2L1, NIBAN2, NID1, NME1, NME2, NONO, NPM1, NQO1, NRP2, NT5E, NUCKS1, NUCLEOLIN, NUP58, NUSAP1, OAZ1, P4HA1, P4HB, PABPC1, PACSIN2, PAICS, PCNA,
PDIA3, PDIA4, PDIA6, PFKP, PFN1, PGAM1, PGD, PGK1, PHB1, PHGDH, PHLDA1, PHLDA3, PKM, PLAT, PLEC, PLOD1, PLOD2, PLOD3, POFUT1, POLD2, POMP, PPIA, PPIB, PPT1, PRC1,
PRDX6, PRKAR1A, PRKCD, PRNP, PRPF8, PRSS23, PSMA7, PSMB4, PSMD11, PSMD2, PSMD3, PSMD6, PTBP1, PTGES3, PTMA, PTP4A1, PYGB, RACK1, RAD21, RAN, RBM3, RCAN1, RCC2, RCN1, RCN2,
RHOC, RND3, RNMT, RP11-572P18, RPL10, RPL10A, RPL11, RPL12, RPL13, RPL13A, RPL15, RPL17, RPL18A, RPL19, RPL21, RPL22, RPL23, RPL23A, RPL24, RPL26, RPL27, RPL27A, RPL3, RPL30, RPL31,
RPL32, RPL35A, RPL37, RPL37A, RPL4, RPL41, RPL5, RPL6, RPL7, RPL7A, RPL8, RPLP0, RPLP1, RPN1, RPN2, RPS10, RPS11, RPS12, RPS14, RPS17, RPS18, RPS2, RPS20, RPS23, RPS24,
RPS27, RPS27A, RPS3, RPS3A, RPS4X, RPS4Y1, RPS5, RPS6, RPS7, RPS8, RPSA, RRM2, RTN4, S100A4, S100A6, S100B, SCARB1, SCD, SDC3, SEC61A1, SERBP1, SERPINA3, SERPINH1, SET, SFPQ,
SGK1, SH2B3, SH3KBP1, SHC1, SLC1A5, SLC20A1, SLC25A5, SLC26A2, SLC43A3, SLC7A1, SLC7A11, SLC7A5, SMAD3, SMC4, SMS, SND1, SNRPB, SNRPB2, SNX10, SNX9, SPARC, SPATA13, SPP1, SPRED1, SPRY4,
SQSTM1, SREBF2, SRSF1, SRSF3, SRXN1, SSH1, SSR1, SSR2, SSR3, STMN1, SUN2, SURF4, SYNCRIP, TAGLN2, TAX1BP1, TBC1D4, TFRC, TGFBI, TGOLN2, THBS1, THBS2, TIMP1, TIMP3, TKT, TMBIM6,
TMED2, TMED3, TMSB10, TMSB4X, TMX4, TNC, TNFRSF19, TOMM20, TOP2A, TPI1, TPM3, TPM4, TPT1, TPX2, TRIB3, TSPAN14, TTYH3, TUBA1B, TUBA1C, TUBB, TUBB2A, TUBB4B, TXN, TXNDC5, TXNRD1,
TYMS, U2SURP, UBC, UGGT1, UPP1, VAT1, VCP, VDAC1, VEGFA, VIM, WARS1, WWTR1, XPO1, XRCC5, XRCC6, YBX1, YWHAB, YWHAE, YWHAG, YWHAQ, YWHAZ, ZC3H13, ZDHHC20

Gene list: Vemurafenib Colo800 48hr-0.1uM GSE64741
Study: GSE64741
